GEFITINIB
Homo sapiens, PTMsigDB

Category: sites that change under a drug in P100 assays

Proteins with sites that go up (122):
- EEF2 (eukaryotic translation elongation factor 2): S48 up; T57 up
- SSH1 (slingshot protein phosphatase 1): S576 up
- SEPTIN9 (septin 9): S85 up
- DSTN (destrin, actin depolymerizing factor): S3 up
- ZC3H18 (zinc finger CCCH-type containing 18): S487 up
- TP53 (tumor protein p53): S392 up
- TACC1 (transforming acidic coiled-coil containing protein 1): S10 up
- VASP (vasodilator stimulated phosphoprotein): S239 up
- SMARCA4 (SWI/SNF related BAF chromatin remodeling complex subunit ATPase 4): S1417 up
- PPP1R7 (protein phosphatase 1 regulatory subunit 7): S12 up
- DPYSL3 (dihydropyrimidinase like 3): T509 up
- RAI1 (retinoic acid induced 1): S1164 up
- JPT1 (Jupiter microtubule associated homolog 1): S87 up
- PIKFYVE (phosphoinositide kinase, FYVE-type zinc finger containing): S299 up
- RALBP1 (ralA binding protein 1): S645 up
- CNOT12 (CCR4-NOT transcription complex subunit 12): S1652 up
- KSR1 (kinase suppressor of ras 1): S311 up
- XBP1 (X-box binding protein 1): S47 up
- HNRNPA2B1 (heterogeneous nuclear ribonucleoprotein A2/B1): S225 up
- ABCC1 (ATP binding cassette subfamily C member 1 (ABCC1 blood group)): S930 up
- CD2AP (CD2 associated protein): S510 up
- FBL (fibrillarin rRNA 2'-O-methyltransferase): S124 up
- RBM15 (RNA binding motif protein 15): S674 up
- USP24 (ubiquitin specific peptidase 24): S1299 up
- DLGAP5 (DLG associated protein 5): S830 up
- EBAG9 (estrogen receptor binding site associated antigen 9): S36 up
- TOP2B (DNA topoisomerase II beta): S1581 up
- TNS1 (tensin 1): S1297 up; T775 up
- TRIM28 (tripartite motif containing 28): S473 up
- NFIB (nuclear factor I B): S264 up
- DYNC1LI1 (dynein cytoplasmic 1 light intermediate chain 1): S510 up
- SPTBN1 (spectrin beta, non-erythrocytic 1): S2102 up
- DSP (desmoplakin): S2821 up
- SOX4 (SRY-box transcription factor 4): S354 up
- PPP1R12A (protein phosphatase 1 regulatory subunit 12A): S507 up
- MTA1 (metastasis associated 1): T564 up
- NOC2L (NOC2 like nucleolar associated transcriptional repressor): S56 up
- TBC1D9B (TBC1 domain family member 9B): S463 up
- BAZ1B (bromodomain adjacent to zinc finger domain 1B): S361 up
- C11orf58 (chromosome 11 open reading frame 58): S17 up
- IGF2R (insulin like growth factor 2 receptor): S2409 up
- KCTD12 (potassium channel tetramerization domain containing 12): S185 up
- TOB2 (transducer of ERBB2, 2): S222 up
- CEP170B (centrosomal protein 170B): S1114 up
- ARHGAP39 (Rho GTPase activating protein 39): S286 up
- TRIM24 (tripartite motif containing 24): S811 up
- NBN (nibrin): S343 up
- MLLT1 (MLLT1 super elongation complex subunit): S292 up
- MAP7D1 (MAP7 domain containing 1): S399 up
- MCM6 (minichromosome maintenance complex component 6): S13 up
- PNN (pinin, desmosome associated protein): S66 up
- HUWE1 (HECT, UBA and WWE domain containing E3 ubiquitin protein ligase 1): S1084 up
- MICAL3 (microtubule associated monooxygenase, calponin and LIM domain containing 3): S1310 up
- MCM7 (minichromosome maintenance complex component 7): S365 up
- GEMIN7 (gem nuclear organelle associated protein 7): T3 up
- RSL1D1 (ribosomal L1 domain containing 1): S361 up
- CAAP1 (caspase activity and apoptosis inhibitor 1): S312 up
- BAZ2A (bromodomain adjacent to zinc finger domain 2A): S1397 up
- MAP1B (microtubule associated protein 1B): S1400 up
- MARCKSL1 (MARCKS like 1): S36 up; S101 up
- CKAP4 (cytoskeleton associated protein 4): S17 up
- UBAP2 (ubiquitin associated protein 2): S473 up
- STIM1 (stromal interaction molecule 1): S608 up
- MYO18B (myosin XVIIIB): S2495 up
- LMNA (lamin A/C): S22 up
- ADAR (adenosine deaminase RNA specific): S825 up
- HMGA1 (high mobility group AT-hook 1): S44 up
- AUTS2 (activator of transcription and developmental regulator AUTS2): S956 up
- NUCLEOLIN (nucleolin multifunctional protein): S619 up
- GON4L (gon-4 like): S1255 up
- PRP4K (pre-mRNA processing factor kinase PRP4K): S277 up; Y849 up
- CARMIL2 (capping protein regulator and myosin 1 linker 2): S1381 up
- MAP2K4 (mitogen-activated protein kinase kinase 4): S80 up
- PPP1R35 (protein phosphatase 1 regulatory subunit 35): S52 up
- WRNIP1 (WRN helicase interacting protein 1): S65 up
- NFRKB (nuclear factor related to kappaB binding protein): S298 up
- SLC4A1AP (solute carrier family 4 member 1 adaptor protein): S82 up
- PPFIBP1 (PPFIB scaffold protein 1): S37 up
- LMNB1 (lamin B1): S23 up; S391 up
- LUC7L2 (LUC7 like 2, pre-mRNA splicing factor): S347 up
- NCOA3 (nuclear receptor coactivator 3): S857 up
- NCAPH (non-SMC condensin I complex subunit H): S81 up
- TRAFD1 (TRAF-type zinc finger domain containing 1): S327 up
- SMARCA5 (SNF2 related chromatin remodeling ATPase 5): S116 up
- MAPK14 (mitogen-activated protein kinase 14): S2 up
- SREK1IP1 (SREK1 interacting protein 1): T146 up
- TJAP1 (tight junction associated protein 1): S531 up
- PWP1 (PWP1 homolog, endonuclein): S50 up
- CLIP1 (CAP-Gly domain containing linker protein 1): S204 up
- NUMA1 (nuclear mitotic apparatus protein 1): S1225 up; S820 up
- RBM26 (RNA binding motif protein 26): S127 up
- PTPN14 (protein tyrosine phosphatase non-receptor type 14): S314 up
- RAB11FIP1 (RAB11 family interacting protein 1): S156 up
- EDC4 (enhancer of mRNA decapping 4): S844 up
- TLE1 (TLE family member 1, transcriptional corepressor): S286 up
- FDX1 (ferredoxin 1): S63 up
- DYNC1LI2 (dynein cytoplasmic 1 light intermediate chain 2): S383 up
- EIF3F (eukaryotic translation initiation factor 3 subunit F): S258 up
- BAIAP2L1 (BAR/IMD domain containing adaptor protein 2 like 1): S414 up
- SAFB2 (scaffold attachment factor B2): S444 up
- AFDN (afadin, adherens junction formation factor): S1107 up
- HP1BP3 (heterochromatin protein 1 binding protein 3): T51 up
- CWC22 (CWC22 spliceosome associated protein): S829 up
- METTL3 (methyltransferase 3, N6-adenosine-methyltransferase complex catalytic subunit): S243 up
- SREK1 (splicing regulatory glutamic acid and lysine rich protein 1): T363 up
- TJP1 (tight junction protein 1): S178 up
- DOCK7 (dedicator of cytokinesis 7): S2129 up
- MARK3 (microtubule affinity regulating kinase 3): S400 up
- PTGES3 (prostaglandin E synthase 3): S113 up
- ZNF592 (zinc finger protein 592): S1089 up
- CCNL1 (cyclin L1): S374 up
- BBX (BBX high mobility group box domain containing): S243 up
- ITGB4 (integrin subunit beta 4): S1474 up
- MKI67 (marker of proliferation Ki-67): T1193 up
- SVIL (supervillin): S319 up
- HSPB1 (heat shock protein family B (small) member 1): S15 up
- ZMYND11 (zinc finger MYND-type containing 11): S421 up
- PIMREG (PICALM interacting mitotic regulator): T74 up
- NAP1L1 (nucleosome assembly protein 1 like 1): S69 up
- PCYT1A (phosphate cytidylyltransferase 1A, choline): S315 up
- HMGCR (3-hydroxy-3-methylglutaryl-CoA reductase): S872 up
- RICTOR (RPTOR independent companion of MTOR complex 2): S21 up

Proteins with sites that go down (66):
- AAGAB (alpha and gamma adaptin binding protein): S310 down; S311 down
- ABCF1 (ATP binding cassette subfamily F member 1): S166 down
- ACIN1 (apoptotic chromatin condensation inducer 1): S216 down
- ACSS2 (acyl-CoA synthetase short chain family member 2): S30 down
- AFF1 (ALF transcription elongation factor 1): S588 down
- AKIRIN2 (akirin 2): S21 down
- BUB3 (BUB3 mitotic checkpoint protein): S325 down
- C8orf33 (chromosome 8 open reading frame 33): T19 down
- CAPZA1 (capping actin protein of muscle Z-line subunit alpha 1): S9 down
- CASZ1 (castor zinc finger 1): S1758 down
- CBX5 (chromobox 5): S92 down
- CLASP2 (cytoplasmic linker associated protein 2): S596 down
- DST (dystonin): S1382 down
- DTL (denticleless E3 ubiquitin protein ligase adapter): T429 down
- HSP90AB1 (heat shock protein 90 alpha family class B member 1): S255 down
- ILKAP (ILK associated serine/threonine phosphatase): S13 down
- IRF2BPL (interferon regulatory factor 2 binding protein like): S659 down
- JCAD (junctional cadherin 5 associated): S885 down
- LMO7 (LIM domain 7): S300 down
- MAP2 (microtubule associated protein 2): T1619 down
- MATR3 (matrin 3): S188 down
- MLF2 (myeloid leukemia factor 2): S238 down
- MTMR3 (myotubularin related protein 3): S613 down
- MVB12A (multivesicular body subunit 12A): S232 down
- MYBBP1A (MYB binding protein 1a): S1163 down
- MYC (MYC proto-oncogene, bHLH transcription factor): S293 down
- NOLC1 (nucleolar and coiled-body phosphoprotein 1): S508 down
- NPHP4 (nephrocystin 4): S142 down
- NUMBL (NUMB like endocytic adaptor protein): S224 down
- NUP153 (nucleoporin 153): S614 down
- OSBPL11 (oxysterol binding protein like 11): S181 down
- PA2G4 (proliferation-associated 2G4): S2 down
- PARN (poly(A)-specific ribonuclease): S163 down
- PCYT1B (phosphate cytidylyltransferase 1B, choline): S315 down
- PGM1 (phosphoglucomutase 1): S117 down
- PHLDB1 (pleckstrin homology like domain family B member 1): S461 down
- PHLDB2 (pleckstrin homology like domain family B member 2): S513 down; S204 down
- PNISR (PNN interacting serine and arginine rich protein): S290 down
- PPP1R18 (protein phosphatase 1 regulatory subunit 18): S175 down
- PPP1R1B (protein phosphatase 1 regulatory inhibitor subunit 1B): S45 down; S46 down
- PPP2R5D (protein phosphatase 2 regulatory subunit B'delta): S89 down
- RANBP2 (RAN binding protein 2): T1412 down
- RECQL4 (RecQ like helicase 4): S27 down
- RGS3 (regulator of G protein signaling 3): S943 down
- RIPK2 (receptor interacting serine/threonine kinase 2): S393 down
- RPRD2 (regulation of nuclear pre-mRNA domain containing 2): T723 down
- RPS6KB1 (ribosomal protein S6 kinase B1): S452 down
- RRP15 (ribosomal RNA processing 15 homolog): T104 down
- SETD2 (SET domain containing 2, histone lysine methyltransferase): S532 down
- SF3B2 (splicing factor 3b subunit 2): S309 down
- SH3GL1 (SH3 domain containing GRB2 like 1, endophilin A2): S288 down
- SOX5 (SRY-box transcription factor 5): S439 down
- SRRM1 (serine and arginine repetitive matrix 1): S874 down
- SRRM2 (serine/arginine repetitive matrix 2): S876 down
- STARD13 (StAR related lipid transfer domain containing 13): S154 down
- STK10 (serine/threonine kinase 10): T952 down
- SYNPO (synaptopodin): S754 down
- TERF2IP (TERF2 interacting protein): S203 down
- THRAP3 (thyroid hormone receptor associated protein 3): S408 down
- TNIP1 (TNFAIP3 interacting protein 1): S442 down
- TRA2B (transformer 2 beta homolog): T201 down
- TUBA1B (tubulin alpha 1b): S340 down
- TUBA4A (tubulin alpha 4a): S340 down
- XRCC6 (X-ray repair cross complementing 6): T455 down
- ZC2HC1A (zinc finger C2HC-type containing 1A): S292 down
- ZC3HC1 (zinc finger C3HC-type containing 1): S395 down

Proteins with sites that go both ways (4):
- AHNAK (AHNAK nucleoprotein): S93 down; S115 up
- CEP170 (centrosomal protein 170): S971 up; S838 down
- GIGYF2 (GRB10 interacting GYF protein 2): S236 down; S30 up
- PLEC (plectin): S21 up; S4382 down
